# formaldehyde 712 rat GSE7002 sample 3539

Organism: Rattus norvegicus
Source: Enrichr library Drug Perturbations from GEO
Set type: genes differentially expressed after treatment with a drug or compound
Resource: http://www.ncbi.nlm.nih.gov/geo/

Up-regulated or higher (224):
Abca8a, Adra2a, Akr1c3, Alas1, Aldh1a3, Apod, Areg, Nat8f3, Atp6v0a4, Avp, B3galnt1, B3galt4, Bcar3, Bcl6, Bsnd, Btnl8, C4a, Camp, Ccl17, Ccl20, Ccl21, Ccn2, Cd86, Chek1, Chmp1a,
Cish, Clca4, Clcnkb, Cldn11, Cldn5, Clec9a, Cnfn, Cnksr3, Col10a1, Cpm, Cry1, Cryab, Cryz, Csap1, Cwh43, Cxcl12, Cyp2e1, Cyp3a9, Cys1, Dclk3, Ddit4, Defa5, Dmbt1, Dmtn, Dpys,
Dsc2, Rnase3, Edc3, Egln3, Elf5, Errfi1, Fbln2, Fkbp5, Fosb, Fundc2, Fut1, Gdpd2, Gdpd3, Gjb6, Gp2, Gsg1, Gys2, Hmx1, Hpdl, Hsd11b1, Hsd11b2, Il6r, Il7r, Kap, Klf15,
Klk10, Klk6, Klkb1, Krt1, Krt23, Krt7, Krt78, Lgals7, Lingo4, LOC100359980, LOC100361349, LOC100361455, Iglc1, LOC100365845, Zfp51, LOC103691735, LOC103691977, LOC363306, Depp1, Lcnl, Tmem265, C10h17orf67, Myo15b, Ciroz, Ly6g6c,
Lypd8, Maff, Mal, Marchf3, Mars2, Mbp, Mcpt8, Mcpt8l2, Mcpt9, Megf8, Coxfa4l3, Mmrn1, Mpz, Mt1a, Mt2, Mthfd1l, Mtus1, Napb, Nat8b, Ncam2, Ndc80, Nefm, Nkd2, Nnt, Ca1,
Obp2b, Or7a37, Or7a38c, Or1e1c, Or2b2, Osr2, Padi1, Pamr1, Pbsn, Pcdh1, Pcdh10, Pcolce2, Pcp4, Pcp4l1, Pcsk6, Pdp1, Penk, Per1, Per2, Pfkfb4, Pim3, Pinlyp, Pip4k2b, Plcxd3, Plet1,
Pllp, Plp1, Pmm1, Pnpla3, Prkacb, Proc, Prr15, Prss27, Prss32, Np4, Psca, Psg16, Ralyl, Rarres2, Rasal1, Ratnp-3b, Rbp1, Rdh12, Slurp2, Armh4, C20h6orf15, Rgr, Rgs7, Rnf180, Rpp25,
S100a3, S100a7a, S100b, Scel, Scin, Sema4g, Serpinb2, Sfrp2, Sgk1, Sh3gl3, Slc20a1, Slc25a15, Slc31a1, Slc39a4, Slc5a5, Slc7a11, Slc7a7, Slurp1, Slx4ip, Smc2, Smim24, Smpdl3b, Snrk, Spink5, Sprr1a,
Sprr3, Stra6, Sult1a1, Sult1b1, Sult2b1, Tagln, Tchh, Tef, Tfpi2, Tgm1, Tgm5, Tmcc3, Tmem37, Tmprss11d, Tnfrsf9, Trim54, Tsc22d3, Tspan4, Uckl1, Uncx, Wee1, Ypel4, Zfp27, Zswim4

Down-regulated or lower (376):
Tnfrsf14 Mepe Dok5 Igh-6 Pi16 Coro1a Terf2ip Alox15 Pmp22 Sass6 Ca6 Rhoh Chrna10 Add2 Eri2 LOC100366119 Cyp1a2 Ftl1 Tent5c Auts2 Rec114 Dyrk3 T2 Prf1 Tril
Nhlh1 Lgals9 Gal Slc24a4 Col3a1 Rsph10b Bambi Cfap45 Cxcr2 Fam216b Amelx Pierce1 Chst1 Ccdc78 Napsa Aldh3b1 Chi3l1 Hsd17b7 Tnnc2 Tnn Fxyd2 Igd Pvalb Tekt1 Birc3
Ckm Coxfa4l2 Il1b Wfdc18 Plaur Tgfbi Pxdc1 Tek Dhrs9 Ccl2 Tnc Col5a2 Acta1 Cpne2 Tnfaip8l2 Map3k8 Fcgr2al1 Relt Cd52 Adgrl4 Ppfia3 Dnah1 Lce1d Mab21l3 Bglap
Fcgr1a Dusp2 Gng8 Lrrc15 Ccr1 Akr1b15 Ly6c Psd3 Chia Ikzf2 Myl1 Spmip6 Scx Cercam Asgr2 Unc13d Ptgs1 Gadd45b LOC683399 Nol3 Lamb3 St3gal6 Ebi3 C16h10orf53 Plvap
Rassf5 Ms4a1 Arrdc4 Cfap184 Tekt4 Ca2 Snrpn Mybpc1 Wif1 Siglecf LHFP Hdc LOC679475 Slc25a35 Tcap Hbb-bt Ppic Serpina3l Sell Cxcl2 Panx3 Morn5 Btbd16 Rassf6 Fam13a
Wdcp Olr1 Ptger2 Ccdc17 Timp1 Kctd11 Evi2a LOC686380 Clec7a Nfe2 Rbm38 Gfpt2 Cfap161 Glipr1 Fbxo36 Lrrc23 Fhl3 Fgr Muc5ac Maob Mmp13 LOC100362543 Rnase1 Ribc2 Col6a3
Cd69 Srgn Bpifb6 Gjc1 Stfa2l3 Ambn Tgm2 Kyat3 Dapp1 Drc3 Bst1 Acsm3 Pde4dip Gstm5 Saal1 Ccdc81 H19 Col24a1 Tgm3 Slc15a3 Dmrt2 RGD1564318 Cfb Lum Mafb
Gramd1b Mns1 Spa17 Rhd Spaca9 Cd44 Sparc Entpd3 Swi5 Gal3st4 Sprr1b Gba3 Mfap5 Ctnna2 Hbbl1 Serpinb3a Myl11 Scgb3a1 Fermt3 Myoz1 Tnnt3 LOC683463 Reg3a Lrg1 Erich2
Loricrin Alas2 Lilrb4 Id2 Emp3 Zfp521 Igsf10 Lyz2 Postn Col1a1 Slc2a8 C5ar1 Serpinb12 Kcnn4 Hbq1 Hemgn Serpina3n Arg1 Drc12 P2rx6 Ltb Rsad2 Plod2 Eml2 Sox11
Cabcoco1 Pkib Calb1 Bpifb4 Ildr2 Pik3c2g Dynlrb2 Cthrc1 Gstm5l Ly6al LOC686862 Trpm7 Muc2 Ctrc Gpx6 Lrrc51 Npas2 Nfkbid Akap14 Dnah7 Il1a Prss22 Slc39a6 Serpinb6b Duox2
Irf1 Rassf9 Prp2l2 RGD1562704 Dlx3 Pik3ap1 Raver2 B4galt6 LOC366772 Dgkh Bcl2a1 Ifit3 Rcan2 Atp2a1 Palld Pstpip1 Lpar1 Alox5ap Tcea3 Tmem45a Pitx2 Cd46 Bmp4 Pgam2 Actn3
St8sia1 Aox1 Lama3 C1qtnf3 Eno3 Col1a2 Scara3 Bnc1 Krt24 Fcnb A2m Tmem212 Odad4 Ak7 Tnni1 Igg-2a LOC363715 Cimap1a Slc13a5 Pycr1 Blvra Rsph1 LOC691289 Clu Mup4l1
Cd79b Itgb2 Bpgm Lpar6 Isg15 S100a13 Ada Lhfpl2 Syt17 Reg3b Tnni2 Gsta3l1 Chrna9 Cd53 Slc34a2 Tgfb1 Cldn22 Lrrc18 Slc41a2 Cldn1 Aldh1l2 Tpm1 Tnf Fam111a Evi2b
S100a9 Cfap263 Tubb2b Cfap144 Ccl4 Papss2 Ccl3 Slc26a1 Il1r2 Cck Dixdc1 Cfap107 Fn1 Cdhr4 Gzma Dram1 Mt4 Pcsk4 Mup5 Rgs22 Plek Plin2 Pou2af3 Samsn1 Lamc2
Cyp2g1 Saxo4 Ano4 Cxcl1 S100a4 Nts Ccl5 Ccrl2 Cdkn1a Dcn Aurkb Pierce2 Cdc25b Lrrc24 Mb Pdzph1 Igsf6 Rnf125 Csf3r Cd37 C3 RGD1565629 Deup1 G0s2 Il1rn
Pde4b

Study: GSE7002
